Organism: Homo sapiens
Source: Enrichr library RNAseq Automatic GEO Signatures Human
Set type: genes differentially expressed between conditions of a GEO RNA-seq study

Up-regulated or higher (250):
TPT1P12, IL7R, S100A10, F2R, AC006042.8, FANCB, HHAT, AC097721.1, ITGB6, LRRN3, NT5E, CDKN2B, C17orf78, LRATD2, HHIP, FAM197Y3, BBOX1, KLHL42, MKX, NYAP2, TTC6, PSG4, FCHO2, ALPP, ATP13A3,
SPEF2, GABPB2, CLGN, GSDME, KDM5B, OLR1, ALPK2, ODAD2, PLEKHA1, ME3, ST8SIA3, PDE5A, MYLK, C21orf140, KDM7A, TOGARAM2, C4B_2, ANKRD18B, RP11-307N16.6, CCNG2, RNPC3, ITGB4, TAS2R14, BMF, ASS1,
HNRNPA1P33, TAS2R15P, SVEP1, PPM1H, C4A, ACTC1, RP11-75L1.2, TRABD2B, IGF2BP3, MVP, AC002069.5, GRAMD4P3, PHLDB2, EREG, IGF2BP2, KIF18A, DPY19L2P1, PLXNC1, FAM234B, GUSBP2, OPHN1, TUFT1, HMGA2, RP11-631M6.3, RIMKLB,
TTC39C, ABHD4, CCN2, DICER1, LHX4, KIAA0825, TMEM212, SNX18P3, CCDC191, RP11-726G1.1, LOXL4, AC023908.1, ANO2, LHX9, SNX24, CCN1, CCDC169, LBH, CTA-326K9.1, ITIH4, ABLIM1, STEAP4, KCNH2, DMBT1, RP11-1264N5.1,
KRT17, STYXL2, UACA, SLC66A2P1, TAS2R19, POU5F1P5, RSBN1, IFNE, PARP8, HTR1D, MRAS, OR2B2, SYTL5, NOD1, KCNJ6, C5, ABCA12, FST, NOG, ANKRD36, SALL4, CDH12P2, ITGB3, RP11-1023L17.1, TRPC4,
GALNTL6, PSMD10P1, IL20, GUSBP3, BIN1, COL16A1, SHROOM2, EGFEM1P, ABCG1, SWT1, CRB1, AC092881.1, TBC1D8B, TNNT2, MYLK3, F2RL2, PLEK2, RASGRF2, NPIPB6, RASGRP1, NUAK1, DUSP16, RP11-380G5.3, ANKRD36BP2, DMTF1,
CCDC150, CFAP44, CFAP54, PLEKHA7, STXBP5, PDGFB, BACH2, SPINK4, AFAP1L2, MYBPC2, OVOS2P, MAP2, EVA1A, FSIP2, KLRB1, CNN1, GPR135, DNAH5, MARCKSL1, PADI1, RAB3B, INPP4B, ABCA1, LGR5, USH2A,
LRRC15, FABP3, SGPL1, RP3-497J21.1, DCBLD1, RTKN2, PZP, OTOGL, HAPLN1, PRDM6, ANKRD36B, TULP3, ONECUT2, DMRTA1, SLFN5, TCP11L1, SEMA7A, COL4A3, CEMIP2, CCDC14, EMP1, TNNC1, VGLL3, SLC1A3, NNMT,
PDZD2, RASGRP3, BIRC3, ZDHHC17, PLSCR4, USP28, CCNE1, RP11-749H20.3, CATSPERE, ALDH1A3, TRPA1, CGN, HECW1, KRT17P1, SERTAD4, F3, CH17-64J14.4, TLL1, TMC7, TGM1, FRMD5, DZIP3, ARID3A, P2RX1, SATB1,
DNAH11, BMP4, CPA4, SORL1, TCP11L2, KLHL3, ZSWIM6, TNIK, MATN3, KRT17P2, MTF2, PBX3, ELN, ANKRD1, CDK6, SULF1, GALNT3, KLF2, MMP2, RP11-564D11.3, LYPD1, PPL, MFAP3L, SNCAIP, CUBN

Down-regulated or lower (250):
S100A3, KDELR2, L1CAM, ALPL, SERINC2, IFFO2, CD70, SCPEP1, RNASEK, PTK7, ANGPT1, CDIPT, ANKRD33B, CD276, RGCC, SLC39A6, RNF26, APLP1, USP11, HOXA10, B4GALT7, PLPP2, PCNX3, AK4, IFT57,
TMEM63C, IL11RA, PDCD10, SLC1A1, ISLR, TNFRSF11B, HMCN1, C3orf18, YIF1A, TNC, NOTCH3, MRPL51P2, HSPB8, AKR1C1, IGFBP6, CERS6, TSPAN9, SAPCD2, OBSL1, OPLAH, DNAJB11, HLA-DRA, AMACR, NTNG1, MAPK4,
CD82, TMEM120A, ID1, RAET1G, EPAS1, RECQL, VMA21, CRIP1, TEX264, ZNF367, CHST11, P2RX5, SYNGR1, FKBP8, ATOH8, CELF2, CYFIP2, GPAM, PRXL2A, FOXF1, EPOP, DDR1, SLC12A7, ALDOC, TMEM147,
ID3, DPM3, NEU4, AKT1, KRT19, SLC18B1, NEURL1B, EMP3, AGTRAP, AP1S3, SMO, FZD7, INIP, SPHK1, PLCXD3, POR, ESPNL, COL8A1, TOMM6, COL4A5, EPHX1, PARP4, IFIT2, CALU, LMAN2L,
NME4, MAGEA11, GLUL, ISG15, TP53BP2, RAPGEF3, CNTN1, MUC13, CCL2, ABCA8, CAPN6, TMT1B, CACNA1G, IARS2, CCDC106, APOBEC3B, TNFSF12-TNFSF13, FECH, SYNGR2, DHCR7, PEMT, CA9, ATP6V0B, FGFBP1, S1PR1,
FADS2, UHMK1, DKK3, MSX1, CRABP2, HS6ST3, FTL, TMEM141, RAB3C, CGA, ROMO1, SCG2, NHERF1, SRGN, CYSLTR2, PPP1R26, PLEKHA6, H2AJ, STING1, HLA-DMA, FOXO4, PDK4, COASY, NEK2P2, IGFBP3,
TSPAN17, CD163L1, TSPAN18, F11R, MGAT1, SCAMP3, ABCA3, ADAM15, HABP4, SEMA3F, CUEDC2, RGL2, SHISA4, ENG, ZNF423, PTGS1, CH507-396I9.7, HIF1A, RP11-831H9.11, MPZL2, YIPF2, DDIT4L, SLC35G2, ZNF354B, GRINA,
RABAC1, CSGALNACT1, TMEM109, ERO1A, SLCO4A1, PRADC1, CSF1, PRAME, CACNA2D1, UNC5B, STOM, SCD, AOX1, H2AZ1, ADRA2A, PPP2R5A, CHRDL1, NOTCH1, PI15, DUSP2, FSTL4, MGST1, UNC93B1, COL6A1, TTYH2,
PFAS, PRKCH, DNER, GHDC, COL3A1, ACTN4, RRS1, FCGRT, TCEAL8, MALL, SRRM4, DNASE2, FAABTP, NPNT, P3H2, PRRX1, SYT11, SLC47A1, NUP210, OASL, CRLF1, CTSF, H3C6, WFDC1, CRAT,
APH1B, CARD6, PDGFD, SV2A, TMEM205, FOXE1, DNASE1L1, PYCR1, CA11, ARMCX2, PROCR, OLFM1, RAB11FIP1, PCDHAC2, CCDC107, TSPAN3, ARMCX1, ABCB1, OAT, SLC9A2, ANG, CHL1, PDK3, MST1R, CDC50A

Set: Variant H2A Bbd Processing GSE38770 1
Study: GSE38770
